# Zofenopril-Calcium

Organism: Homo sapiens
Source: Enrichr library LINCS L1000 Chem Pert Consensus Sigs
Set type: genes differentially expressed after treatment with a drug or compound
Resource: https://maayanlab.cloud/sigcom-lincs/#/Download

Up-regulated or higher (246):
ACP5, ADAM19, ADM, APOBEC3A, APOBEC3B, APOC1, ARG1, ARHGDIA, ATOX1, AUTS2, AZGP1, BACH1, BASP1, BBOX1, BCL2A1, BGN, BIRC5, BNIP3, BUD23, C1R, CADM1, CALML5, CAPNS1, CASP4, CCDC86,
CCL19, CCL20, CCNF, CD37, CD48, CD59, CDCA4, CDH11, CDKN2A, CHI3L1, CHI3L2, CITED2, CLDN8, CLEC7A, CLIC3, CNPY3, COL6A2, COTL1, COX17, CPVL, CSNK2B, CST6, CXCL12, CXCL13, CXCL2,
CYB5A, DACT1, DCPS, DCXR, DDAH1, DDX56, DLX2, DNAJA3, DNM1L, DSP, DUSP2, EIF3I, ELOVL2, EMP2, EMP3, ENG, ENPP2, ERAP2, ERCC1, ERGIC2, ESD, EXOSC4, F2R, FABP7, FASN,
FERMT2, FGFR3, FGGY, FJX1, FOS, FRZB, FST, FZD7, GALNT3, GAMT, GAS2, GATM, GINS2, GJA1, GNAI1, GOLT1B, GPX3, GRWD1, GTPBP1, HAT1, HDAC9, HLA-DQB1, HMOX1, HOXC10, HSPA2,
ICAM1, ID4, IDH2, IDO1, IFITM1, IFT46, IL2RB, IL6, IL7R, INHBA, ISLR, JPT2, KCNE4, KCNJ2, KLHDC3, KLRB1, KPNA3, LAGE3, LGALS2, LITAF, LMO4, LOX, LOXL2, LRRC15, LST1,
LTBP2, LTF, LYRM4, MAFB, MARCKS, MCM5, MCOLN1, MED28, MMP1, MMP9, MRPS35, NAB1, NDUFA3, NFKB2, NNMT, NOP10, NOTCH3, NR2F2, NR3C1, NREP, NRN1, NUCKS1, NUPR1, NUSAP1, NXN,
NXT1, OGFOD3, P3H2, PACSIN2, PAK1, PCSK6, PDLIM2, PDLIM4, PEA15, PEG10, PEX11A, PGAM1, PIP, PITPNC1, PLAUR, PLK1, PLOD2, PLS3, PNKP, POLR2I, POLR2L, POSTN, PPARD, PRF1, PRMT1,
PRR16, PSMF1, PSTPIP2, PTGES, PTTG1, PTX3, RARA, RBM42, RBM48, RFC2, RFTN1, RGS1, RNF5, ROBO1, RPA3, RSL1D1, S100A7, S100A8, S100A9, SAMSN1, SAR1B, SCGB1A1, SDC2, SERPINA1, SERPING1,
SFTPD, SLC25A11, SMAD7, SMYD2, SNRPB, SOCS5, STIMATE, STK10, STUB1, SUV39H1, TAGLN, TBX2, TDO2, TFEB, TGFB1, TGFB1I1, THBD, THBS1, THY1, TMEM176A, TMEM45A, TNC, TPM4, TRAPPC2L, TSKU,
TSPAN4, TSPAN6, TUBB, TWIST1, TXNDC9, UBE2C, UBE2S, UBL3, UCHL1, UCHL3, UGT2B28, VCAM1, VEGFA, VEGFC, WFDC2, WNT5B, ZNF264, ZNF274, ZNF331, ZNF586, ZNF91

Down-regulated or lower (244):
CEACAM1 CNN1 MITF SNCA SCN3A LMOD1 SAT1 SCD ZC3H11A CD9 DES AOC1 AOPEP CD46 GALNT12 PPARG CLPX PDLIM3 ESF1 RXYLT1 PNN ZFPM2 RNASET2 GOLGA8A FBP1
SLC30A1 RSRP1 CAVIN2 DUSP3 FAM53C LGALS4 ZFC3H1 PABPC4 PABPC3 NBEA ATP2B4 DLD VAMP1 ADIRF HSP90B1 GSR ITM2C ACTG2 ZNF423 AKR1C3 SERINC5 ZDHHC11 NINL ZNF638 S100P
ST6GAL1 ITGA6 ASRGL1 XPOT CDK5RAP3 AKR1C2 SPTBN1 PPP3CA CCNL1 CDH17 ABCC3 NPIPA1 GDF15 NEK9 SPATA20 ATP8B4 MAT2A KIF14 FABP4 LUC7L3 PCP4 SORBS1 ETHE1 MTF2 PLA2G2A
MYOF AHCYL1 CHD4 SLC67A1 CHGB CA2 SYNE2 MAB21L2 GCNT3 OGN CTSE CALCA PSCA PRAME DUOX2 NCOA6 GATA2 MTUS1 ABLIM1 ZFHX4 AKR1B10 UBR5 IDH1 DTX4 PADI3
EIF2S3 SRSF11 POLG2 ANXA1 RABGGTB ABCC5 SH3YL1 PLAAT3 SLC16A6 LMO3 ABCG2 DMTF1 HNRNPA1 CAPN2 ZBTB35 AKR1C1 DDX5 ADGRG6 AHNAK ATP1A2 S100A10 KLK11 IL17RB PNISR RDH11
COL14A1 TM4SF20 TUBB2A TRIT1 SPRR3 CACNA1D MCCC1 CANX PAQR6 APLP2 SPP1 GASK1B MYRF ERMP1 DPYSL3 TLR4 TOB1 RASA4 STX3 MATN2 FCGBP MACF1 HGF MLLT10 TPD52
CTSZ CASP10 OGT ALDH1A1 TAOK3 TAL1 FN1 OAT CRYBG1 NFIB SEMA3C PCSK5 SPINK1 BTG2 FBLN1 RFX5 PLN APOD C3 ANXA5 YPEL5 MAOA OSR2 SYNM AMDHD2
SYT1 LEF1 UPF3A PDE10A CFD MARF1 NR2C1 ALDH1A2 SPRED2 IFI27 DACH1 VPS13C F13A1 ZBED5 EIF5B RGS5 PNMA1 TMEFF1 EMX2 ATP1B3 L1CAM INTS8 EIF3A REG1A EIF5
NKTR RBM34 IARS2 TGFBR2 PLAC8 MYH11 PRKCA FUBP1 PRUNE2 SULT1A1 BRD2 MELK RGCC SORL1 MEIS1 FHL1 CEACAM5 PAN2 TGFA PLEKHA5 SNAP25 TBL1XR1 GSDMB DMXL2 E2F2
FNBP4 ASXL2 NTRK2 LAMA5 ADAM28 ABCC2 ARL4A LAMA3 RBM47 SLC6A8 TSPAN1 ASS1 DHRS2 CHRDL1 CDC25B WSB1 HMG20B RAMP1 COL4A6
